CPC006 VCAP 24H-itraconazole-10.0
Homo sapiens, Enrichr library LINCS L1000 Chem Pert

Set type: genes differentially expressed after treatment with a drug or compound
Resource: https://clue.io/

Up-regulated or higher (25):
- INF2 (inverted formin 2)
- DNAJC9 (DnaJ heat shock protein family (Hsp40) member C9)
- STK10 (serine/threonine kinase 10)
- DSG2 (desmoglein 2)
- NOTCH1 (notch receptor 1)
- CLCN7 (Cl-/H+ antiporter 7)
- NAXD (NAD(P)HX dehydratase)
- CHRDL1 (chordin like 1)
- EP400 (E1A binding protein p400)
- CIZ1 (CDKN1A interacting zinc finger protein 1)
- PRKCI (protein kinase C iota)
- CLPX (caseinolytic mitochondrial matrix peptidase chaperone subunit X)
- CACNA1I (calcium voltage-gated channel subunit alpha1 I)
- GMNN (geminin DNA replication inhibitor)
- APEH (acylaminoacyl-peptide hydrolase)
- CBFA2T2 (CBFA2/RUNX1 partner transcriptional co-repressor 2)
- ING1 (inhibitor of growth family member 1)
- ITGA2 (integrin subunit alpha 2)
- AURKA (aurora kinase A)
- GTF2E2 (general transcription factor IIE subunit 2)
- CDK2 (cyclin dependent kinase 2)
- BATF (basic leucine zipper ATF-like transcription factor)
- CACYBP (calcyclin binding protein)
- GNB5 (G protein subunit beta 5)
- EPRS1 (glutamyl-prolyl-tRNA synthetase 1)

Down-regulated or lower (10):
ADSL, APOF, CACNB2, DPM3, HAVCR1, HTR2C, IDUA, MVB12B, NRXN2, TRAM2
